Organism: Mus musculus
Source: KEA3, kinase perturbations GEO library
Content: genes that change after a single kinase is perturbed (GEO study)

Genes (274):
Ms4a4c Mettl23 Stmn3 Mtmr7 Depdc1a 2700079J08Rik Acox2 Rpa3 Ifi211 Tst Zfp804a Ywhaz Vtcn1 Bcas2 Slfnlnc Gnl2 Adi1 D030056L22Rik Kcne3 Ect2 Ninl H2-Eb1 Hbb-y Fundc2 Lsm8
Gstm6 Zfp141 Gmfb Ntf5 Mal2 Tubb3 Kdm5d Tinag Tedc1 Cth Tmt1a2 Pon1 Mei4 G2e3 C1qtnf3 Chac2 Pcdh8 Fgf21 Yars2 Mettl18 Cnbp Xlr3b Sh3yl1 Dmrt2 Adamdec1
Gm8203 5730507C01Rik Mir1931 Uqcc6 Zfp960 Hck Raet1a Chst9 Ddx3y Cldn23 2010315B03Rik Ccl21a Magohb Plac9 Sult1d1 Gm20383 Med20 Ccne2 Lztfl1 Mlh1 Vip Etaa1 9630017O17 Cdkn2a Sh2d4a
Anxa8 2610021A01Rik Ifitm1 Rabl2 Tmem121 H2bc27 Clybl Rpl39l Trim17 Dmrt1 Serpinb7 Dctd B230117O15Rik Foxg1 Homez Zfp52 Asb4 Ccl12 Clec2d A930006K02Rik Siah1b Higd1c Eme2 Psmd6 Ell3
4633401B06Rik Pkdcc Rec8 Cep83os Gm14434 Cript Zfp931 Mex3b Dpy19l2 A330048O09Rik Lockd Lsm5 Itgb3bp Dapl1 Wfdc2 Sp8 9130024F11Rik Scg2 Zfp1008 Iqub Rbmy Uchl5 Neurod1 Prkaa1 Nckap5
Mettl14 Mims2 Mbtps2 Akr1c18 Srsf12 Gm3912 E030030I06Rik Elovl2 Pax3 Slc16a12 Gm14419 Cdkn2b Pop4 Dnph1 2810047C21Rik1 Lst1 Glrx3 2310030G06Rik Dnah7a Zfp593 Ccny Sbk1 Nrsn1 Prph Snhg6
S100a8 Tbx22 Nme6 Zfp994 S100a9 Aldh1a7 Rsl1 Upb1 Tmem254 Akirin1 Gsta3 Elavl4 Zfp781b C1qb F3 Serpina9 Zfp229 Aox3 Gt(ROSA)26Sor Rspo1 Cyp26a1 Rcn2 B4galt4 Cd52 Zfp40
Zfp758 2210418O10Rik Pink1 Macc1 Scnm1 Hmgb1l Lrif1 Aldh1a1 Rpgr Arg2 Zfp944 Lhx2 Slc35b2 Cldn6 2610507I01Rik Crnde H3f3b Uty Hoatz Pir Crh Snapc1 Akr1b8 1700097N02Rik Fam3d
Gm7072 Phox2b Tmem35b Ifi204 Sox2 Zcchc10 Amacr Pcdhb9 Zfp1006 Otx2 Sult1b1 Rpl7l1 G530011O06Rik Sh2d1a Zfp874a H2bc21 AI596198 Fam199x Hba-x Irx3 Or51e2 Zfp429 Gstt1 Hbb-bh1 Abhd14b
Cryba2 F630007L15Rik Snord47 Gal Six2 Bpifa1 Zfp119b Zfp748 Tmem237 Svopl H2-Q7 Gadd45a Hmgb2 Gm14288 Syt16 Zfp708 Pnrc2 Tmem54 Cda Zic1 Rbis Slc10a4-ps Reg3g L3hypdh Tmeff1
Zfp317 Tmsb15l Tox3 Hs3st6 Actr6 Tnfrsf11b Eif2s3y Nxt2 Rnpc3 Kdf1 Tagln Ces1d Zfp870 Cntn6 Rsrp1 Mmp12 Smim10l2a Lypd2 Stmn2 Synpr Dmrta2 Prdx2 Ang Snap25

Set: TGFBR2 KNOCKOUT MOUSE GSE46211 SAMPLE 2063
